Organism: Mus musculus
Source: Enrichr library RNA-Seq Disease Gene and Drug Signatures from GEO
Set type: genes differentially expressed between conditions of a GEO RNA-seq study
Resource: http://www.ncbi.nlm.nih.gov/geo/

Up-regulated or higher (499):
Ndufa1, Atp5po, Lrrc2, Rabac1, Rpl26, Ndufv3, Lamtor1, Rpl41, Timm23, Pacsin3, Tomm7, Tmem205, AC132444, Psmd8, Elob, Ss18l2, Mrpl42, Atp5if1, mt-Nd2, Prnp, mt-Atp8, Id3, Rhoc, Ccl21a, H2-Q4,
Romo1, Polr2k, Ndufa3, Myh1, H2-Ab1, Serping1, Mrpl28, Hspb1, Rps27l, Ccn2, Hsbp1, Clu, Cox5b, Itm2b, Gm29666, Ltbp2, Psmb7, Fkbp3, Fbxl22, Arpc5l, mt-Co2, mt-Nd5, Emp1, Rps26, Rpl8,
Cisd3, Gm4149, Abra, Msrb1, Ly6a, Ubc, Smim8, Klf13, Rplp0, Rpl4, Rps8, Rps10, Adss1, Casq1, Fxyd1, Nppa, Polr2e, Rpl21, Atf5, Paip2, Cox6c, Synpo2l, D8Ertd738e, Usp50, H3f3a,
Tmem258, Mrpl51, Atox1, Strit1, Uqcrfs1, Twf2, Prg4, Spcs1, Tmem38b, Krtcap2, Polr1d, Eif3k, mt-Nd4l, GM10719, Tnnc1, Sem1, Ndufb5, AW822252, Cox7b, Cox4i1, Dad1, Atp5mk, Gm28661, Lmod2, Xirp2,
Pakap, Ccdc12, Ndufc2, Gm10275, Cfl1, Polr2j, Gabarap, Pin4, Igfbp5, Ndufb9, Sap18, Pgam2, GM15662, Clic5, Ankrd23, Psmb5, Tnni3, Rps3a3, Hmgb1, Myl6, Rps29, Rps24, Scn4b, Golga4, Chchd2,
GM10800, Myl4, Dpysl2, Psmc3, Prune2, Nppb, Mtrnr2l7, Mb, Rpl36, Art1, Rps25, Ndufa11, Ndufs4, Fabp3, Mif, Comp, Gbp6, Atp5mc3, Npm1, Cox17, Ypel5, Mrpl41, Mpc1, Serpinb6a, Gsto1,
Npc2, mt-Atp6, Mgst1, Atp5mg, Hspa8, Rps12-ps3, Ctsd, Vamp3, Rpl23a, Atp5f1c, Rps7, Rpl23, Rps27a, Gpx4, Sod1, Mgp, Calm2, Pomp, Pdlim5, Myh2, Arpc3, Fxyd5, Sass6, Pkm, Psma1,
Tnnt3, Cfh, Pam, GM10801, Acta1, Cox6a2, Nol3, Slc6a8, Sub1, Nrap, Coxfa4, Rps13-ps1, Rpl34, Ndufa2, Fhl3, Pak2, Cox8b, Map3k1, Tcap, Ly6c1, Cox6a1, Edf1, Ckm, Atp2a1, Selenow,
Hspb8, Uqcrh, Ppp1r3c, Commd3, Ptgds, Mrps21, Rpl14, Mdh2, Nabp1, Polr2l, Uqcrq, Ldb3, Gm8797, Rpl30, Elp6, Sqstm1, Cox14, Gm15515, Hspb7, Tnni2, GM10718, Ndufs5, Ccnd2, Cops9, Mgst3,
Gm10709, Egfl7, Tpt1, Slx1b, Cd74, Cd81, Nme2, Bola3, Rps18, Mt1, Atp5me, Rpl29, Park7, Rnasek, H2-Aa, Zbtb44, Sec61a1, Prkar1a, BC029722, Pgk1, Cisd1, Rps27, Ndufa7, Uqcr10, Lyz2,
Gm10132, Gnaz, Chchd1, Eif2s2, Adprhl1, Rps13, Cdv3, Slc25a5, Mrpl33, mt-Cytb, Uba52, Pdcl3, Btf3, Map1lc3a, Rpl3, Cpxm2, Rpl10-ps3, Lrrc17, Cox7a2, Ccnd1, Actn2, Rpl22, Hspb2, Atp5mf, Tnnc2,
Rps17, Mt2, Ddx3y, S100a13, Myl3, Rps11, Map1a, Aldoa, Eif3h, S100a1, Tgm2, Tnnt2, Mylpf, Fxyd6, Ndufa13, Apoe, Mybpc3, Hba-a2, Bri3, Hbb-bs, Cst3, Rps23, Bcat2, Arpp19, Nexn,
Tnfrsf12a, Nedd8, Cyb5r3, Klhl41, Rps21, Ier3ip1, Trim2, Dbi, Gm29216, Nmt1, Myot, Myl1, Rpl35, Bnip3, Myh4, Rps2-ps10, Dpep1, Col8a1, H2-K1, Rps9, Slc25a4, Higd1a, Tbca, Ndufa12-ps, Bdh1,
Rpl17, Smpx, Uqcr11, Ankrd1, Cox19, Hs3st1, Micos13, Gsta4, Atp6v1e1, Gm6969, Mrpl14, Rps5, Tmsb10, Slirp, Alpk3, Snrpd2, Tnnt1, Ndufb11, Kdg4, Wnk1, Calb1, Tmsb4x, Eif3a, Rpl28, H3f3b,
Ndufb4c, Lrrc10, Gapdh, Hbb-bt, Hba-a1, Trim54, mt-Nd6, Ferry3, Rpl7, Ubl5, Cox6b1, Myoz2, Rpl36al, Sorbs2, Fhl1, Zc3h12a, Ran, Rps15a, Rpl11, Gng5, Gm29013, Myl2, Grpel1, Ndufa5, B2m,
Rpl13, Rpl38, Csde1, Ppia, Scp2, Ndufs6, Rps28, Gm28438, Comt, Uba52rt, Eif2s3y, Rpl18, Bloc1s1, Myl7, Csrp3, Crip1, Cox5a, Myh7, Atp6v1g1, Cystm1, Ace, Rps16, Rpl35rt, Mrps33, Lamtor4,
Rps20, Clip1, Tpm2, Rpl9-ps6, Ndufb10, Rpl18a, R3hdm4, Fth1, Nop10, Rpl10a, Taldo1, Bgn, H2-D1, Cox7c, Gpi1, Use1, Polr2i, Ndufb3, Fabp4, Ap4s1, Nap1l1, Ndufa6, Rpl5, Gpx3, Atp5f1d,
Timm8b, Rpl7a, Spag7, Vim, Chchd10, Des, Cryab, Gm10053, Mrps16, Postn, Tpi1, Serf2, Rps3a1, Rplp1, Hmgn2, Hspb6, Nrn1, Dmac1, Fau, Pdlim7, Rps4x, H4c8, Cytl1, Plaat3, Acyp2,
Ftl1, Enah, Rplp2, Pfdn1, Hint2, Pfdn5, Myl12a, Tpm1, Npffr1, Rcan1, Bccip, Ndufb7, Ehbp1l1, Rpl32, Rps15, Ckmt2, Hcfc1r1, Doc2g, Rpl37, Hsp90aa1, Dcn, C3, Ifitm3, Mfge8, Gsn,
Rbx1-ps, Atp5f1e, Syncrip, S100a6, Prkn, Ndufab1, Mrpl30, Prdx2, Lgals1, Rpl36a, Psmc2, Eef1b2, Sulf2, Eif1, Rpl19, Tubb4b, Gm9843, Gm14226, Mrpl16, Coq7, Gyg1, Rpl31, Eef1a1, S100a4

Down-regulated or lower (498):
1110002E22Rik, Bltp2, Abcb10, Abcc9, Abcd3, Abhd18, Ablim1, Acaa2, Acacb, Acadl, Acadm, Acadvl, Acin1, Aco2, Acot2, Acsl1, Acss1, Acta2, Actb, Actg1, Adcy6, Adipor1, Agl, Ago2, Agpat3,
Agtpbp1, AI314180, Ak1, Akap1, Akt1, Akt2, Aldh6a1, Ank, Ank1, Ank2, Ankrd17, Anks1, Anxa6, Aplp2, Aqp1, Arf1, Arhgef12, Arid1a, Asb15, Atp11a, Atp1a1, Atp1a2, Atp1b1, Atp2a2, Atp5f1a, Atp5f1b,
Atp5pb, Atp5pd, B4galt1, Baiap2l1, Bsg, Cacna1c, Calr, Canx, Capzb, Ca14, Casq2, Cav1, Cavin1, Cavin2, Ccdc141, Ccng1, Cd36, Cd93, Cdc42, Cdh2, Cdh5, Cds2, Ces1d, Chd4, Chpt1,
Chrm2, Cish, Clasp1, Clic4, Clip4, Cluh, Cmya5, Cnot1, Col15a1, Col1a1, Col1a2, Col3a1, Col4a1, Col4a2, Col5a1, Col6a1, Col6a3, Coq8a, Corin, Cox7a1, Cox7a2l, Cpt1b, Crat, Crip2, Cs,
Ctnna1, Ctnnb1, Ctnnd1, Cyfip2, Gatd3a, Dag1, Dcaf11, Ddx3x, Ddx5, Ddx6, Decr1, Dgat2, Dlat, Dlc1, Dlst, Dmpk, Dnajb5, Dnmt3a, Dsg2, Dsp, Dync1h1, Dynll2, Ech1, Eef1a2, Eef2,
Egln1, Ehd2, Ehd4, Eif2s3x, Eif4a2, Eif4e, Eif4g1, Eif4g2, Eif4h, Eif5a, Emp2, Eno3, Entpd5, Epas1, Ephx2, Etfb, Etfdh, Ets2, Fam174b, Fastk, Fblim1, Fbn1, Fem1a, Fgf1, Fhl2,
Fhod3, Fitm2, Fkbp4, Flna, Fh1, Fndc5, Fry, Fsd2, Fuca2, Fus, Fyco1, Gdi2, Ghitm, Gja1, Glg1, Gm15459, Gm42927, Gm7536, Gm8113, Gnas, Gnpat, Got1, Got2, Gpam, Gpc1,
Gpcpd1, Gpsm1, Gstp1, Gtf2i, Hadh, Hadha, Hadhb, Hdlbp, Hibadh, Hipk2, Hipk3, Hjv, Hk2, Hnrnpa2b1, Hnrnpk, Hnrnpl, Hopx, Hrc, Hsdl2, Hsp90ab1, Hsp90b1, Hspa5, Hspa9, Hspd1, Hspg2,
Huwe1, Idh2, Idh3a, Idh3b, Ifngr2, Igf2, Iho1, Il6st, Immt, Isca1, Itga6, Itga7, Itpkb, Ivd, Ivns1abp, Jak1, Jph2, Jup, Kcnip2, Kcnj11, Kcnk3, Kdm5c, Kdr, Kif1b, Kif1c,
Kif3a, Klf9, Klhl24, Kmt2d, Kpna6, Lama4, Lamb1, Lamb2, Lamc1, Laptm4a, Larp4b, Lars2, Lbh, Lclat1, Ldhb, Limch1, Lims1, Lmo7, Lpl, Lrtm1, Ltbp4, Lynx1, Macf1, Map3k20, Map4k4,
Map7d1, Mapk1, Mapkapk2, Mat2a, Mdh1, Mef2a, Mef2d, Mfn1, Mfn2, Mgll, Mgrn1, Mims1, Mlf1, Mlf2, Mmp15, Morf4l1, Mpc2, Mprip, Mrfap1, Msi2, Msn, mt-Co1, mt-Co3, mt-Nd1, mt-Nd3,
mt-Nd4, Mtus1, Mtus2, Myadm, Myh6, Myh9, Mylk3, Mylk4, Myo18a, Myo18b, Myo1c, Myom2, Naca, Nap1l4, Nav2, Nceh1, Ncor1, Ndrg2, Ndrg4, Ndufa12, Ndufa8, Ndufb6, Ndufb8, Ndufs1, Ndufs3,
Ndufv1, Ndufv2, Nebl, Nedd4, Nfia, Nfib, Nfic, Nfix, Nid1, Nisch, Nnt, Noct, Nr1d1, Nrp1, Oaz1, Obscn, Ogdh, Osbp, Oxct1, Pabpc4, Pafah1b1, Paics, Palld, Paqr9, Pcdh7,
Pde3a, Pde4dip, Pdha1, Pdhb, Pdk2, Pdk4, Pdzd2, Per1, Perm1, Pex19, Pfkm, Pgm2, Phldb1, Phospho1, Pink1, Pkig, Pkp4, Plin4, Pln, Plod1, Plxnd1, Polr2m, Popdc2, Ppargc1a, Ppip5k2,
Ppm1k, Ppp1ca, Ppp1cb, Ppp1r12b, Ppp1r14c, Ppp2r3a, Pptc7, Prdx3, Prepl, Prkaa2, Prox1, Prpf8, Prrc2a, Prrc2b, Psap, Psme4, Ptma, Ptms, Ptp4a3, Ptprb, Purb, Pxdn, Pygb, Pygm, Qki,
R3hdm2, Rab10, Rab11b, Rab7, Rbfox2, Rbm20, Rbm24, Rcsd1, Reep5, Rgs5, Rhoa, Rnf10, Rnf207, Rpl27a, Rpl3l, Rpl6, Rps2, Rpsa, Rrbp1, Ryr2, Scarb2, Schip1, Scn5a, Sdha, Sdhb,
Sdhc, Serinc3, Serpinh1, Sik1, Slc20a2, Slc25a11, Slc25a12, Slc25a3, Slc25a34, Slc25a42, Slc27a1, Slc2a4, Slc38a2, Slc41a1, Slc4a3, Slc7a1, Smtn, Smyd1, Sod2, Son, Sord, Sox4, Sparc, Speg, Spop,
Sptan1, Sptb, Sptbn1, Srcap, Srl, Srrm2, Ssh2, Sspn, Stat3, Stk39, Sucla2, Suclg2, Sun2, Svil, Szrd1, Tacc2, Tbc1d4, Tcf4, Tead1, Tfrc, Timm17a, Tjp1, Tmbim6, Tmem182, Tmem245,
Tmem38a, Tmem65, Tmem94, Tmod1, Tmtc1, Tnni3k, Tnrc6b, Tns1, Tob2, Tpt1-ps3, Trabd2b, Trak1, Trim55, Trim72, Trp53inp2, Tsc22d1, Tsc22d4, Ttn, Tuba1b, Tuba4a, Txlnb, Txnip, Uba1, Ubr3, Ucp2,
Ucp3, Ulk1, Unc45b, Uqcrc1, Uqcrc2, Usp13, Usp2, Usp9x, Vcl, Vcp, Vdac1, Vdac3, Vegfa, Vldlr, Vwa8, Xirp1, Ybx1, Ywhae, Ywhag, Zbtb20, Zc3h7b, Zfp106

Gene list: Ezh2 Heart Deficient GSE34274
Study: GSE34274
